Organism: Homo sapiens
Source: Enrichr library Gene Perturbations from GEO
Set type: genes differentially expressed after knockdown, knockout, mutation or overexpression of the named gene
Resource: http://www.ncbi.nlm.nih.gov/geo/

Up-regulated or higher (363):
AASS, ABCA1, ABCG2, ACADSB, ACTN4, ADGRL4, AHNAK, AHNAK2, AK4, ALDH1L2, ALKBH8, ANKRD1, ANKRD36BP1, ANKRD37, ANXA1, ANXA3, AP1M2, APOBEC3B, APOBEC3C, ARRDC4, ASNS, ATP6V0A2, AUTS2, AVEN, BCL11A,
BHLHE40, BLM, BMAL2, C1orf210, C6orf62, CABLES1, CACNA2D2, CALB1, CARS1, CAT, CAV1, CAVIN3, CCL26, CD44, CD9, CDC25A, CDC45, CDC6, CDCP1, CDH1, CDH3, CEACAM1, CFAP95, CGB5, CH25H,
CLDN7, COL12A1, CRIPTO, CRYBG1, CUZD1, CXCL5, CYP26A1, CYP2B6, CYP2S1, DCLK1, DCP1B, DDIT3, DENND2C, DGCR11, DGCR8, DHCR24, DHDDS, DNMT3B, DOCK5, DPPA2, EDN1, EDNRB, EFR3A, EIF4H, EIF5,
ENC1, ENTREP1, EOGT, EPCAM, EPHA1, EPHA7, EPHX1, ERI1, ERVK-4, ESCO2, ESRP1, ETV4, ETV5, EXO5, EZR, FABP3, FABP6, FAM111B, FAM169A, FARSB, FBXO28, FBXO9, FERMT1, FERRY3, FLI1,
FLJ36840, FLT1, GABRP, GARIN1B, GCLM, GCNT4, GCRG224, GDA, GDF15, GEN1, GFPT2, GINS1, GNA12, GNA14, GPATCH1, GPR50, GPR87, GRHL2, GRPEL1, GRPR, GTF2H1, GUCY1B1, H1-5, H2AC4, H3C11,
H3C13, H4C13, H4C14, HAUS8, HES1, HESX1, HIF1AN, HK2, HMOX2, HPS5, HYLS1, ID4, IFFO2, INHBA, INO80, INO80D, INPP5D, ITGB8, ITPA, IZUMO2, JMJD1C, KBTBD8, KCNJ2, KIAA0040, KITLG,
KLHL4, KRT18, L1TD1, LCMT2, LCP1, LGALS8, LITAF, LOC100132099, LOC344967, LPCAT1, LRRC8A, LUZP2, LY6K, LYN, LYPLA2P2, MAL2, MALT1, MAP1LC3C, MAT2A, MBOAT1, MCM5, MDN1, MET, MIR103B2, MIR19B1,
MIR21, MIR302A, MIR302B, MIR622, MMP24, MRTO4, MSL3B, MTFR2, MYB, MYL7, NABP1, NAG18, NAGK, NANOG, NCOA5, NECAB1, NFE2L3, NFKBIA, NFKBIZ, NHSL1, NIBAN1, NMI, NMRK2, NQO1, NR3C1,
NR5A2, NSUN2, NT5C2, NT5E, P4HA2, PCDH11X, PCDHA4, PCF11, PDE3A, PDK1, PDP1, PHC1, PHF23, PHLDA1, PIGW, PKD2, PKIB, PLA2G10, PLAAT3, PLAAT4, PLAAT5, PLAU, PLIN2, PLK2, PMAIP1,
PODXL, POU2F3, POU5F1, POU5F1P4, PPIC, PPP1R3B, PPRC1, PRDM1, PRNP, PSMD5, PUS7L, PWAR6, RAB15, RARRES2, RGS5, RIGI, RIPK1, RIPOR2, RMC1, RNU2-1, RTP1, S100A6, SACK1B, SASS6, SCNN1A,
SERPINB9, SERPINE1, SFMBT1, SFN, SFT2D2, SGMS2, SLC16A12, SLC25A44, SLC2A1, SLC43A3, SLC4A7, SLC5A3, SLC61A1, SLC7A1, SLC7A11, SLC7A5, SLCO4C1, SLFN12, SLFN13, SLFN5, SMG1P2, SMPDL3B, SNORA20, SNORA27, SNORA3B,
SNORA5A, SNORA6, SNORA61, SNORA73A, SNORD109A, SNORD15A, SNORD29, SNORD30, SNORD32A, SNORD45A, SNORD4A, SNORD53, SNORD64, SNORD73A, SNORD74, SNORD75, SNORD78, SPATS2L, SPDYE6, SPP1, SPRY4, SSRP1, SSTR5-AS1, TAC1, TAGLN,
TARS1, TAS2R4, TCF19, TES, TFAP2C, THSD7A, TIGAR, TK1, TM2D2, TM4SF1, TM4SF18, TMTC1, TNNT2, TRAK2, TRAPPC4, TRIM24, TRIML2, TRMU, TRPC6, TRPM7, TSPYL5, UBALD1, UBR4, UNC13A, UPP1,
URB2, USP28, UTP20, UTP4, VCX, VEGFA, VGLL3, VHRT, VPS18, VSIG10, WARS1, WEE1, XPO4, ZFP42, ZNF100, ZNF114, ZNF252P, ZNF253, ZNF267, ZNF287, ZNF311, ZNF350, ZNF398, ZNF470, ZNF483,
ZNF486, ZNF493, ZNF585B, ZNF587B, ZNF613, ZNF682, ZNF701, ZNF737, ZNF761, ZNF826P, ZNF841, ZNF90, ZNF93

Down-regulated or lower (237):
ADAM12, ADORA3, AKR1C2, AKR1C3, ALX1, ARHGAP28, ARL9, ARRDC3, ATG4B, ATP1A2, BCHE, BCL2L11, BEX5, BMP5, BRD8, BTN3A1, BTN3A2, C5, CCDC39, CCDC60, CCNB3, CCPG1, CD248, CDC23, CDK1,
CDKL3, CENPC, CFC1B, CLGN, CLK1, CLK4, CLXN, COMMD3, COMMD8, COX8C, CPE, CREBRF, CSRNP3, CTBS, CTSK, CXXC4, DAB1, DCAF8, DDX60, DGKB, DLEU1, DLK1, DNAJB4, DUSP19, EDNRA,
EFCAB7, EFEMP1, ENO3, ERMARD, ERO1B, FABP7, FAM133A, FAM229B, FBN1, FGF14, FKBP7, FLJ30064, GABPB2, GAD1, GDPD1, GEM, GKAP1, GPC6, GPM6A, GPM6B, H1-0, H2BC12, H2BC21, H2BC5, HDAC6,
HERC2P3, HLA-DRA, HLA-DRB4, HMGCLL1, HSD17B14, HSD17B6, IFT80, IFT81, IGHG1, IL1RAPL1, IMMP1L, INS-IGF2, KATNAL1, KCNT2, KHDRBS2, KIF15, KLHL13, KLHL41, KNSTRN, KPNA5, KRT10-AS1, KRTAP4-8, LDB2, LGI1, LINC00467,
LINC01152, LINC01560, LINC02901, LIX1, LOC100129033, LOC646903, LRIG3, LRRC17, LRRC4C, LRRN3, MACROD2, MANSC1, MAOA, MAP2, MAP2K5, MAPK10, MBNL2, MCF2L2, MEIS2, MGARP, MICU3, MIR520B, MLLT3, MMAA, MPPED2,
MT1H, MUC15, MYO3B, NAALADL2, NAP1L5, NCAM1, NCAM2, NLGN1, NR2F2, NRIP3, NRXN3, NUDT7, PABIR2, PACRG, PAMR1, PAX3, PCDH18, PCDHA11, PCDHB10, PCDHB17P, PCOTH, PCP4, PDGFRA, PLA2G4A, PLEKHH2,
PMEL, PPARGC1A, PPP1R12B, PROS1, PRTG, PTGR2, PTGR3, PVALB, PWWP3B, RADX, RBMS3, RFTN2, RGS16, RGS22, RHOBTB3, RNU4-1, RORB, RSPO2, RTN1, RUMY4, SATB2, SCAPER, SCN1A, SCUBE2, SDHAF4,
SEMA3A, SEMA3E, SERPINI1, SERTAD2, SIAE, SKIDA1, SLC16A14, SLC27A2, SLC9B1, SLITRK1, SLITRK4, SMAGP, SMIM11, SNAPC1, SNORA3A, SNORA8, SNORD117, SNORD13P2, SNORD14E, SNORD59B, SNORD94, SOX5, SPAG6, SPATA31A1, SPINK1,
SPON1, SPTLC3, ST6GALNAC3, ST6GALNAC5, STEAP1, STK32A, STMN2, SULF1, SULT1C4, TAGLN3, TFPI, TGFBR3, TMEM106C, TMEM108, TMEM123, TMEM263, TMEM38B, TMEM45A, TNFRSF19, TOM1L1, TPD52L1, TRAM1L1, TSPAN7, TSPAN8, TTC32,
VSNL1, WIF1, WLS, ZC3H12C, ZEB1, ZFHX4, ZFYVE16, ZNF25, ZNF385B, ZNF385D, ZNF521, ZNF713

Gene set: NPTX1 KD human GSE34551 sample 1674
Study: GSE34551
